# GEMIN7

Organism: Homo sapiens
Source: CM4AI KOLF21J CRISPRi Gene Perturbation Atlas, Harmonizome

Up-regulated genes (60):
- TNR (tenascin R)
- MYF6 (myogenic factor 6)
- BTBD2 (BTB domain containing 2)
- FANCL (FA complementation group L)
- CTRL (chymotrypsin like)
- MACROD2 (mono-ADP ribosylhydrolase 2)
- NTM (neurotrimin)
- TMPPE (transmembrane protein with metallophosphoesterase domain)
- AZGP1 (alpha-2-glycoprotein 1, zinc-binding)
- H2AC6 (H2A clustered histone 6)
- GNRHR (gonadotropin releasing hormone receptor)
- MDH1B (malate dehydrogenase 1B)
- KCNE2 (potassium voltage-gated channel subfamily E regulatory subunit 2)
- DPP10 (dipeptidyl peptidase like 10)
- TMEM185B (transmembrane protein 185B)
- TPPP (tubulin polymerization promoting protein)
- NR4A3 (nuclear receptor subfamily 4 group A member 3)
- KCNH8 (potassium voltage-gated channel subfamily H member 8)
- H2BC4 (H2B clustered histone 4)
- SLC35F4 (solute carrier family 35 member F4)
- DCP1B (decapping mRNA 1B)
- APOBEC3B (apolipoprotein B mRNA editing enzyme catalytic subunit 3B)
- SLC2A7 (solute carrier family 2 member 7)
- SPAG4 (sperm associated antigen 4)
- C12orf76 (chromosome 12 open reading frame 76)
- IMPG2 (interphotoreceptor matrix proteoglycan 2)
- ALX4 (ALX homeobox 4)
- GDPD4 (glycerophosphodiester phosphodiesterase domain containing 4)
- CSNK2A3 (casein kinase 2 alpha 3)
- KLRK1 (killer cell lectin like receptor K1)
- NKD2 (NKD inhibitor of Wnt signaling pathway 2)
- TNFSF4 (TNF superfamily member 4)
- SLC30A10 (solute carrier family 30 member 10)
- TCEAL2 (transcription elongation factor A like 2)
- NOX3 (NADPH oxidase 3)
- PYCR3 (pyrroline-5-carboxylate reductase 3)
- TAGLN (transgelin)
- RRM2B (ribonucleotide reductase regulatory TP53 inducible subunit M2B)
- MGAT1 (alpha-1,3-mannosyl-glycoprotein 2-beta-N-acetylglucosaminyltransferase)
- ZNF619 (zinc finger protein 619)
- UNC5CL (unc-5 family C-terminal like)
- H2BC11 (H2B clustered histone 11)
- PROKR2 (prokineticin receptor 2)
- HES3 (hes family bHLH transcription factor 3)
- GPR12 (G protein-coupled receptor 12)
- S100A6 (S100 calcium binding protein A6)
- PLAGL1 (PLAG1 like zinc finger 1)
- SH2D4B (SH2 domain containing 4B)
- MTTP (microsomal triglyceride transfer protein)
- RPL10 (ribosomal protein L10)
- BFSP2 (beaded filament structural protein 2)
- LTB (lymphotoxin beta)
- C2 (complement C2)
- ZNF713 (zinc finger protein 713)
- DEGS2 (delta 4-desaturase, sphingolipid 2)
- LTB4R (leukotriene B4 receptor)
- EPB41L3 (erythrocyte membrane protein band 4.1 like 3)
- BBC3 (BCL2 binding component 3)
- RPS27A (ribosomal protein S27a)
- LOC124900192 (uncharacterized LOC124900192)
